Set: CPC014 A549 24H-axon1408-10.0
Species: Homo sapiens
Database: Enrichr library LINCS L1000 Chem Pert
Set type: genes differentially expressed after treatment with a drug or compound
Resource: https://clue.io/

Up-regulated or higher (78):
FBXO24 LIG3 HTR3A ERG28 BMP8B CUL5 CCHCR1 NAXD CASP6 CHRDL1 PRCP NPM3 USP14 KIF17 KCTD14 GABRB3 CTRB2 WIPI1 CCDC59 MTF2 CYP2A7P1 AHR COX5A IFNW1 TP53BP1
BAZ2A PIGF CACNB2 DTX2 PTK2B KAZN PIN1P1 JRKL SRCAP DPYSL4 PPP1R14D NIPSNAP1 DDX31 LHCGR KCNF1 RTN3 ATF2 SPAG1 FGA ADAMTS8 DR1 NUBP2 ARID1A IGFBP1 SLC5A6
ITPR1 SYNE2 FAM182B EMC8 C11orf71 GNL3L NPM1 GTF2H2B CD40 TDRD3 DDR1 EPRS1 MPC2 ZNF132 NOL3 ASPH ADCY2 CCDC25 LOXL1 ARID4B CBLL1 WDR26 DHRS12 CDC25B ACOX3
YIPF1 RASGRF1 GAA

Down-regulated or lower (67):
- ACOT13 (acyl-CoA thioesterase 13)
- ALOX12 (arachidonate 12-lipoxygenase, 12S type)
- ALX3 (ALX homeobox 3)
- AMACR (alpha-methylacyl-CoA racemase)
- AMIGO2 (adhesion molecule with Ig like domain 2)
- ANXA5 (annexin A5)
- AQP1 (aquaporin 1 (Colton blood group))
- ARHGAP25 (Rho GTPase activating protein 25)
- ARHGAP35 (Rho GTPase activating protein 35)
- ATP6V1C1 (ATPase H+ transporting V1 subunit C1)
- ATP6V1D (ATPase H+ transporting V1 subunit D)
- ATP6V1E1 (ATPase H+ transporting V1 subunit E1)
- BAZ2A (bromodomain adjacent to zinc finger domain 2A)
- BHLHE40 (basic helix-loop-helix family member e40)
- BLCAP (BLCAP apoptosis inducing factor)
- BRD3OS (BRD3 opposite strand)
- CACNA1I (calcium voltage-gated channel subunit alpha1 I)
- CCL19 (C-C motif chemokine ligand 19)
- CCNC (cyclin C)
- CD47 (CD47 molecule)
- CDC27 (cell division cycle 27)
- CDK16 (cyclin dependent kinase 16)
- CHML (CHM like Rab escort protein)
- CIAO3 (cytosolic iron-sulfur assembly component 3)
- CYLD (CYLD lysine 63 deubiquitinase)
- CYP2D6 (cytochrome P450 family 2 subfamily D member 6 (gene/pseudogene))
- DAXX (death domain associated protein)
- DUSP3 (dual specificity phosphatase 3)
- EED (embryonic ectoderm development)
- FBXO11 (F-box protein 11)
- FBXW10B (F-box and WD repeat domain containing 10B)
- FOSL1 (FOS like 1, AP-1 transcription factor subunit)
- GAD1 (glutamate decarboxylase 1)
- GORASP2 (golgi reassembly stacking protein 2)
- GUCY1A2 (guanylate cyclase 1 soluble subunit alpha 2)
- IGF2R (insulin like growth factor 2 receptor)
- IKBKE (inhibitor of nuclear factor kappa B kinase subunit epsilon)
- IL4R (interleukin 4 receptor)
- IPO9 (importin 9)
- KRT5 (keratin 5)
- L1CAM (L1 cell adhesion molecule)
- LDLRAP1 (low density lipoprotein receptor adaptor protein 1)
- LINC01565 (long independently transcribed non-coding RNA 1565)
- LSM14A (LSM14A mRNA processing body assembly factor)
- LSR (lipolysis stimulated lipoprotein receptor)
- MARS1 (methionyl-tRNA synthetase 1)
- NHLRC2 (NHL repeat containing 2)
- NPC1 (NPC intracellular cholesterol transporter 1)
- NR2E3 (nuclear receptor subfamily 2 group E member 3)
- NRP2 (neuropilin 2)
- OGDH (oxoglutarate dehydrogenase)
- OXCT1 (3-oxoacid CoA-transferase 1)
- PDK3 (pyruvate dehydrogenase kinase 3)
- PKLR (pyruvate kinase L/R)
- PLXNA1 (plexin A1)
- PROS1 (protein S)
- PVALB (parvalbumin)
- PVR (PVR cell adhesion molecule)
- RBM15B (RNA binding motif protein 15B)
- SGF29 (SAGA complex associated factor 29)
- SIKE1 (suppressor of IKBKE 1)
- SMYD3 (SET and MYND domain containing 3)
- SNCA (synuclein alpha)
- STAMBP (STAM binding protein)
- STAT5B (signal transducer and activator of transcription 5B)
- TFDP1 (transcription factor Dp-1)
- ZC2HC1C (zinc finger C2HC-type containing 1C)
